Organism: Mus musculus
Source: Enrichr library RummaGEO DrugPerturbations 2025
Set type: genes differentially expressed after treatment with a drug or compound
Resource: https://rummageo.com/

Up-regulated or higher (1328):
Nfatc1 Pgm5 Pdyn Col8a2 Cxcl16 Rab32 Kank2 Eif2ak3 Tshz2 Skap2 Il13ra1 Ehd4 Myzap Tll2 Fstl5 Ticam1 Gtpbp2 Inpp5j Itpkb Col9a3 Sh3tc1 Slco3a1 Tnfrsf12a Atf1 Tmem123
Kcnk13 Rnh1 Serpine2 Vtn Acp3 Cyfip1 Ly9 Dbndd2 Mafb Mylip Fam167a Plxdc2 Igbp1 HLA-DQA1 Flii Dbx2 Fermt3 Icosl S100a1 Galnt6 Rasa4 Il2rg Eme2 Pik3cg Bche
Arl4c Lrrk1 Itih3 Rgs13 Hadh Gpn3 Nek9 Cndp2 Crabp2 Ptpn18 Fyb1 Hsd17b11 Fgl2 Svep1 Clec7a Cd68 Pmp22 Tmem86a Sparc Tspan15 Nans Cldn10 Hfe Bfsp2 Hmgn1
Eya1 C3ar1 Plpp3 Gpr108 Ptpn6 Tmem135 Unc93b1 Ptprm Drc12 Elac1 Npas1 Rbm45 Tagln2 Vip Elf4 Myo1f Kptn Tor4a Grn Txnl1 Arhgef26 Hck Mlc1 Ccdc83 Tnfaip8l3
Cd38 Tbx18 Slc16a10 Galm Fgfr1 Irag2 Itm2b Hacd4 FCGR1A Angpt1 Mitf St8sia6 Hmox1 Cct5 Cd48 Cpe B4galt1 Ppic Arsa Plxnb2 Dhrs3 Col3a1 Srxn1 Gpr65 Fuom
CYP21A2 Ccdc33 Pdpn Supt3 Ctnna1 Lbp Ttc4 Pxn Nhlrc3 Rhoa Tmem106a Trim25 Slc6a8 Mtmr11 Ganab Derl1 Aprt Cryab Grem2 Npas3 Eya2 Igsf1 Pik3r3 Bmp6 Tgm5
Dera Tmem176b Acsl3 Cyb5r3 Sfxn5 Actb Fmnl3 Pdlim4 Cotl1 Plek Trpt1 Lpcat2 Cavin1 Ctso Tnfrsf1b Cdc42ep1 P2rx4 Strip2 Tmem154 C1qa Igsf11 Necab2 Slc41a1 Acox3 Ost4
Slc5a5 Lxn Pon2 Abhd10 Spon1 Rbm28 Ggta1 Tmem219 Col1a1 Chi3l1 Phkg1 Amdhd2 Rasal3 Slc18b1 Tmem50b Gpx4 Itga5 Ppcdc Plscr4 Gna14 Pdgfrb Adgrg1 Atg7 Selenop Cdc42ep4
Enpp1 Cd300lb Maged2 Msrb1 Cyb5r1 Fabp5 Plod1 Il4ra Coa7 Gusb Sdc2 Fads2 Plcd4 Abcc3 Arap1 Psap Plcb2 Hmgb2 Niban1 Srbd1 Lbh Il1a H6pd Ssbp3 Igfbp5
Anp32a Tgfbr2 Cd81 Aldh1l2 Cep85 S100a11 Plau Golm1 Thbs2 Apobec1 Casp8 Pdlim2 Diras1 Chmp5 Cd37 Btk Rcn2 Srgn Map7d1 Ppp1r3b Isyna1 Cmtm6 Serpine1 Oat Cd33
Dock2 Fbln1 Ddx39b Emp3 Mmut Abi3 Nxn Capza1 Cd52 Nid1 Ccdc106 Lamp2 Afap1 Trip4 Tst Kctd5 Mrpl34 Emilin1 Lgals3 Glud1 Inpp5k Gpld1 Niban2 Lysmd1 Rplp0
Cltb Phtf1 Cd63 Tgfbi Lrrc36 Sgpp2 Dnm2 Plscr2 Rab3il1 Mccc2 Sbno2 Plcb3 Gltp Bin2 Klhl6 Anks1 Irf5 Smim11 Tab1 Gpank1 Cd22 RNASET2 Kif1c Foxj1 Cyth4
Gpx7 Rapgef3 Ttc12 Pik3r1 Lamc1 Fuz Htra1 Gpsm2 Cpq Csk Mdfic FTL Igsf9 Zwint Spg21 Cops8 Olig1 Arhgap30 Ogdh Edem1 Ncf1 Gm2a Nfe2l2 Cap1 Syt8
S100a4 Numa1 Hexa Stat3 Echs1 Liph Rpl18 Neurl3 Rprm Tec Gpr157 Ano7 Myh9 Lrig1 Snx20 Lpar1 Cp Abtb3 Tcirg1 Cd300a Med22 Scg2 Atp13a4 Lamp1 Agtrap
Anxa1 OR1I1 Pcdha6 Irf8 Ankrd40 Csrp1 Thnsl2 HLA-DOB Zfp36l1 Serpinf1 Cnp S100a6 Hpgds Tmed10 Spata13 Maml2 Coro2b Tnfsf9 Mmp14 Clec5a Mov10 Rab13 Slc35f3 Cyp27a1 Unc45a
Rassf9 Vwc2l Oit3 Anxa3 S100a13 Tmem144 Slc35f6 Adipor1 Npc1 Add3 Lyn Gprc5c Tmem98 Slc7a4 Apoe Syk Sorcs2 Tmsb4x Mybphl Sash3 Litaf Dock6 Slc37a2 Fstl1 Htra3
Rin2 Rassf4 Cln3 Dmrta1 Pla2g4a Cenpa Gbgt1 Spcs2 M6pr Frmd4b Adam15 Thbs1 Ramp1 Edem2 Tpcn2 Tmem43 Fzd7 Polb Tti2 Tspan8 Gng3 Egfr Grpel1 Pla2g7 Coro1b Endou
Ebf4 Zfp217 Csf2rb Dnah9 Mgst1 Eef1a1 Evi2b Bcl2l11 Lims1 Ndrg2 Ctse Mpg Glipr1 Psd4 Sting1 Hexb Triobp Srp14 Rhbdf2 Dpyd Snx18 Adra1b Prdx3 Arl11 Rcsd1
Ap4b1 Slc38a3 Gpr162 Cmtm5 Ttc32 Nckap1l Hk3 Atf3 Fbln5 Smc1a Sipa1 Lgi3 Atp6v1g1 Efhd2 Arhgef19 Gng5 Cwc22 Hsd17b10 Col1a2 Rhog Tmem87b Nfyc Col11a2 Aebp1 Slc12a7
Ptafr Jund Cela1 Apbb1ip Rasgrp3 Acadm Bmpr1b Hnrnpul1 Map3k19 Pros1 Ptgr1 Idh1 Lipe Fes Kl Tspan12 Arid5a Slc7a7 Runx1 As3mt Myc Gpr137b Ctsl Pgf Gabarap
Bag3 Rbm22 Clu Tmie Etv3l Slc40a1 Eml3 Cd109 Ephx2 Adamts2 Bgn Mllt11 Pvalb Mvp Pdlim1 Sema3e Rcn3 Cd9 Josd2 Rnf180 Csf3r Rcbtb2 Mmd2 Ucp2 Inpp5d
Sdc4 Ogdhl Utrn Aif1 Tssc4 Cox15 Mfsd1 Gprc5b Trnp1 Slc67a1 Olfml3 Uap1l1 Hspb6 Rarres2 Elk3 Elk1 Tnfsf8 Vav3 Cplx1 Ppt1 Taldo1 Ecrg4 B3gnt7 Gfap Plod3 Os9
Zscan10 Traf3ip3 Csad Zfp385a Coro1c Hpgd Kcnip3 Rlbp1 Tgfb1i1 Tbxas1 Pld2 Ptgs2 Galc Cdk4 Eno2 Hvcn1 Atp1b3 Hacd2 Spp1 Ctdsp1 Snta1 Fblim1 Flnc Fcgrt Gprin2
Dpy19l4 Ebp Ctsd Fam114a1 Fgr Adamtsl3 Gypc Mapk3 Mcoln3 Rab20 Cybrd1 Lsm3 Hes3 Kcnmb1 Abca1 Rpn2 Plekhd1 Stk10 Cerk Myo10 Capn2 Bco2 Slc35f5 Abhd4 Itgb3
Csf1r Abtb2 Lcp2 Ccdc80 Lrrc51 Leprot Lipa Pygb Slc38a10 Wipf1 Tekt1 Cyba Esr1 Htra4 Fam20a Sirt2 Cd74 Renbp Rorc Rpf1 Slc8b1 Gngt2 Prg4 Dbnl Dse
Bcs1l Wdr91 Gdpd5 Saxo5 Rnase4 Tmem119 Chgb Trp53i11 Gjb6 Epb41l2 Hpse Bicd2 Relb S100a3 Tmem212 Ldlr F2rl2 Capns1 Crtac1 Ly86 Tex264 Rnf186 Glmp Btf3 Laptm4a
Tnfaip6 Ca13 Vps72 Dusp16 Gna13 Vwc2 Fcer1g Phb2 Nek5 Cbr1 Lap3 Psd2 Rida Arhgap19 Tnfaip8l2 P4hb Rapsn Comt Rassf2 Crh Selenof Pea15a Masp1 Lgi4 Mamdc2
Ptgs1 Sema4a S1pr3 Lmcd1 Akna Npc2 Spag7 Snx33 Golga4 Tsc22d4 Fnip2 Irf4 Adcy7 Mical1 Kirrel3 Arhgdib Slc14a1 Prdx1 Dtl Ifnar2 Bmp4 Tlr7 Zhx2 Stat6 Ifi30
Spi1 Ogfr Uros Apoc2 Tlr9 Ripk1 Brd2 Gpr37l1 Hax1 Gadd45g Snx5 Mapk8ip1 H1f2 Dcdc2a Trabd Tkt Crct1 Apod Ptprc Tor3a Ccnd3 Skic2 C1qb Itgb5 Ccdc141
Plce1 Ntsr2 Itgax Bmp5 Tmtc4 Lag3 Cmklr1 Wdr55 Odad1 Lgmn Praf2 Cd84 Tpm1 Bpgm Slc9a2 Kcng4 Csf1 Ltbr Ahnak2 Tmbim6 Eno4 Myo1e Slc1a4 Szrd1 Pou2af3
Elovl5 Stxbp3 Smoc1 Ascl1 Lrp10 Cers2 Tekt5 Pgpep1 Rpl22 Prkag2 Sel1l3 Ctsh Lamc2 Abca9 Creg1 Celf6 Fibin Fuca1 Ostf1 Col4a2 Thbs4 Spef2 Uba7 Rps4x Ctss
Aldh7a1 Otud5 Cavin3 Plcg2 Pdrg1 Nuf2 Slc39a12 Sh3bp2 Ctsc Efemp2 Igf2 Hcar2 Cert1 Nefh Mesd Fmod Twsg1 Peli2 Ncf2 Pigs Gdpd2 Man2b2 Mthfd1 Zdhhc22 Ctsz
Nt5m Slc26a1 Rad21l Slc20a1 Cebpa Lix1 Slc75a1 Psmc4 Prelp Disp3 Gpr34 Tlr2 Zfp219 Rftn2 Slc29a3 Gna12 Htr3a Ppm1h Anxa5 Tspan31 Hadha Pafah1b3 Limk2 Slc13a3 Slc31a2
Pmf1 Wbp1l Rab29 Rnf5 Tmem132a Wdr45 Ddit3 Ccn3 Vps37c Cbs Tnfrsf1a Cd14 Scamp2 Slc39a4 Efna1 Rgs10 Prpsap1 Slc11a1 Bmp2k Tapbp Mrpl41 Scpep1 Plagl2 G6pdx Metap2
Layn Nfkb2 Slc22a4 Tanc1 Tmem59 Drc2 Ikzf1 Casq1 Nfam1 Antxr1 P2ry13 Asap3 Cs Slc6a9 Tnfrsf11a Parp3 Cd180 Lnx2 Kcna6 Cd274 Tspan9 Tln1 Sgpl1 Frmd4a IFI27L2
Nek6 Naglu Kcnj10 Igf1 Ppp1r18 Tvp23b Ctsa Mag Sdhc Pttg1ip Vill Sh2d3c Retreg1 Tram1 Cxcl13 Efcab6 Hcls1 Lgals9 Tmem176a Slc10a7 Nrip3 Tedc2 Ndufaf5 Wls Gsn
Nptx2 Galnt10 Elfn1 Pbxip1 Slc15a3 Tm7sf3 Drd4 Rhno1 Ccdc102a Acox1 Dpm3 Evpl Apobr Ddah1 Vpreb1a Adk Mims2 Sh2b2 Pals2 Fgd2 Steap3 Anxa4 Milr1 Pnpla7 Vamp8
Dtna Slc25a18 Bcap31 Clta Rps27a Smarcc2 Necap2 Lox Mocs1 Naga Krcc1 Axl Lpcat1 Sod3 Smo Smox Agmat Arfgap2 Ninj1 Mindy1 Srrt Tspan3 Arhgap18 Tpp1 Nudt9 Cd5l
Drc5 Timp2 Suclg2 Rbl2 Ctsb Ctf1 Gpnmb Cst7 Hk2 Snx1 Cited2 B2m Frmd8 Ccdc3 Cd244a Plgrkt Fdps Serpinh1 Lat2 Pgd Cd53 Mr1 Ebi3 Ddah2 Il10rb
Gmip Arhgef15 Rdh5 Sox2 Amph Efemp1 Ddr1 Ilf2 Zc3hav1 Ucma Ubash3b Mlph Il6st Mrps7 Neu3 Cd151 Ndufa2 Timp4 Kcne5 Tgfbr1 Sh3bgrl3 Bckdha Slc44a1 Anxa2 Krt18
Cyp4v3 Nherf1 Mid1ip1 Evi2a Hdgf Tifab Itgb2 Cybb Inpp4b Fxyd1 Sall1 Ndufa3 Lipg Gpsm3 Lrrc8d Cd44 Eppk1 Gmpr2 Hs3st1 Armc5 Pex5l Ptp4a2 Rfk Glipr2 Arl5c
Cx3cr1 Procr Pabpc1 Tnfsf18 Maf Vav1 Saraf Dmkn Myl6 Plekhg1 Nedd1 Scg3 Tcn2 Pik3r6 Creb3l2 Trh Lhfpl2 Rab11fip1 Pcdh18 Fcrl2 Ptges Card9 Znrf2 Slc7a10 Arhgap4
Wdr41 Marveld1 Treml2 Rab26 Degs1 Osmr Asrgl1 Parp14 Syngr2 Lgals1 C1qc Tom1l2 Idua H3-3B Pdcd1 Il33 Zfp36l2 Ehd3 Macroh2a1 Trex1 Phyhd1 Olfml1 Mybbp1a Inhba Btla
Gadl1 Itgam Capn3 Cldn5 Scrg1 Msn Rest Rsph6a Irak4 Creb5 Trem2 Dab2 Tyrobp Ms4a7 Entpd2 Rps6ka1 Nnat Tnfaip2 Nmral1 Hspb8 P2ry6 Cyp1b1 Ndrg1 Slc3a2 Rin3
Rrbp1 Cyp26b1 WASHC2C Glra1 Cnn3 Itpripl2 Dnai2 Tlr6 Adam17 Gpr179 Il10ra Il6ra Tfeb Pm20d1 Pierce1 Fam89b Paqr6 Mt3 Xirp1 Pllp Cplx3 Plin2 Prnp Was Tgif1
Ncdn Cstb Ncf4 Nnt Dock8 Rab1b Parm1 Heatr5a Gjb1 Erap1 Fkbp10 Plin3 Isca2 Il1rl2 Pde3b Atp2c2 Dnase2a Naprt Lmo2 Dnaaf3 KIAA2012 Nkain1 Cldn9 S100a16 Il21r
Atp6v0d2 Col6a5 Ppie Cfap126 Cd82 Adgre1 Rab36 Mtmr10 Arpc1b Klc4 Kxd1 Naca Spink2 Zyx Sp1 Qdpr Cfap100 Slc39a13 Itgb4 Ptgis Pip5kl1 Cxcl14 Asb10 Pcsk5 Itpk1
Clic1 Marcks APOBEC3H Rhoc Ppp1r3c Rftn1 Fgfrl1 Btg1 Tgfb1 Rpl39 Arrb2 Sparcl1 Sash1 Nqo1 Chmp2a Gadd45gip1 Pla2g15 Dok1 Vsir Kctd12 Gnai2 Aqp4 Igsf6 Nos1 Tasl
Adamtsl1 Plekhf2 Tor1aip1 Cmya5 Cand2 Acaa1a Lgals3bp Itga11 Btd Phyhipl Ptbp1 Tac2 Ptpn13 Irf3 Psmb9 Ppfia4 Cpne2 Capg Nucb2 Zcwpw1 Lypla2 Pnrc1 Kntc1 Blnk Serping1
Pacsin3 Lpl Sulf1 Ncoa4 Fat1 Rp9 Cblc Atp2a3 Dhdh Wscd1 Taf13 Rpl10l Rsad2 Man2b1 Mcm3 Havcr2 Scara3 Rac2 Cct3 Trip10 Parp12 Pld4 Vim Tax1bp3 Slamf9
Ano9 Mrc1 Pik3r5 Hsd11b1 Stom Tnfrsf13b Cnn2 Nrep Ddhd1 Entpd1 Gna15 Mrc2 Gns Hlx Pak2 Laptm5 Cd86 Yipf2 Cd83 Adcyap1r1 Sowahc Crb2 Ubap2 Ssr2 Micu2
Fuca2 Colec12 Slc39a7 Zc3h10 Pik3ap1 Gins1 Sfrp5 Lacc1 Pcsk6 Tlr1 Plekha2 S100b Rhoj Lcp1 Rsph1 Vstm4 Mknk1 Padi2 Tmem47 Gsdmd Stx4a Spidr Rrp36 Tppp3 Prdx5
Rras Psmb8 Rab7b Arhgap9 Rnpep Ccdc190 Rimbp2 St6gal1 Meis3 Parvg Akip1 Tmem223 Grin2c Mob1a Gldc Aspg Tent5c Wnt9b Rgs2 Tie1 Slamf8 Spryd4 Ndufv3 Jun Mdk

Down-regulated or lower (1039):
2900026A02Rik, Abcb9, Abcc8, Abhd16a, Abhd2, Abi2, Abi3bp, Ablim1, Acap3, Ackr1, Actr2, Actr3b, Acvr1b, Acvr1c, Adam22, Adam23, Adar, Adcy2, Add2, Adgrb1, Adgrl1, Adgrl2, Adra2c, Adss2, Agap2,
Agpat3, Agtpbp1, Ahcyl1, Ajm1, Ak6, Akap1, Akap7, Alg2, Amer2, Amz1, Ank3, Ankrd11, Ankrd12, Ankrd33b, Ano3, Ap1ar, Ap3m2, Apc, Hap1, Apln, App, Arf3, Arfgef3, Arhgap15, Arhgap32,
Arhgap33, Arhgef17, Arhgef4, Arhgef9, Ark2c, Arl13a, Arl6ip5, Arpp19, Arrb1, Asap1, Asb1, Asb11, Asns, Asph, Atf4, Atf7ip, Atg4c, Atmin, Atp1a1, Atp2a2, Atp2b1, Atp2b2, Atrnl1, Atxn7l3, Auts2,
B3gat1, B4galt2, Baalc, Bank1, Banp, Batf3, Bcl11a, Bcl9, Bean1, Begain, Bend4, Bend6, Bex2, Bhlhe40, Bhlhe41, Birc6, Bmal2, Bmpr2, Bnip3, Bok, Braf, Brcc3, Brinp1, Brsk2, Brwd1,
Bsn, Btbd10, Btbd8, C1qtnf12, Ca10, Cab39, Cabyr, Hpca, Cacna1b, Cacna1e, Cacna1i, Cacna2d1, Cacnb2, Cacnb3, Cacnb4, Cacng3, Cadm2, Cadm3, Cadps2, Calb1, Calm1, Calm2, Camk1g, Camk2a, Camk2b,
Camk2g, Camk2n1, Camk4, Camkk2, Camkv, Camta2, Cars1, Cask, Catsperz, Cbln2, Cbln4, Cbx5, Cbx6, Ccdc177, Ccdc92b, Ccnh, Cd34, Cd47, Cdc25b, Cdc27, Cdc42se2, Cdh6, Cdk16, Cdk19, Cdk5r1,
Cdk5r2, Cdk7, Cdkl5, Cds1, Cds2, Celf1, Cep170b, Cerkl, Cfap54, Cfap97, Chd9, Chka, Chn1, Chrdl1, Chrm1, Chrm3, Ciart, Clrn2, Clstn1, Cmpk1, Cnih3, Cnksr2, Cnot12, Copa, Coq10b,
Cort, Cpeb4, Cplane1, Cplx2, Cpne4, Cpne9, Cracdl, Crhr1, Crispld1, Crmp1, Crtc1, Cry1, Cry2, Crybb1, Csgalnact1, Csnk2a2, Csrnp3, Ctcf, Ctnna2, Ctxn1, Cul4a, Cyb561d1, Cyfip2, Cyrib, D130043K22Rik,
D5Ertd579e, D630045J12Rik, Dab2ip, Dbp, Dcaf1, Dcaf5, Dcaf8, Dcbld2, Dcstamp, Dcx, Ddit4l, Ddn, Ddx19b, Ddx3x, Ddx50, Ddx55, Dennd11, Dgkh, Dgki, Dgkz, Dhodh, Dhrs7, Diaph1, Dio2, Diras2,
Dlg1, Dlg4, Dlgap1, Dlgap2, Dlgap3, Dlgap4, Dmtn, Dmxl2, Dnaaf11, Dnajb4, Dnajc10, Dnajc21, Dnajc5, Dock3, Dok5, Dok6, Dph6, Dpp10, Dpp8, Dppa2, Drp2, Drosha, Dusp14, Dusp7, Dyrk2,
E2f1, E2f3, Egln1, Egr1, Ei24, Eif1ax, EIF2S3, Eif4g3, Eif4h, Eif5b, Elapor2, Elfn2, Elk4, Eloc, Elp3, Emsy, Emx2, Enpp2, Entrep3, Eny2, Eogt, Hlf, Epb41l1, Epb41l3, Epb41l4b,
Epha8, Ephb3, Epop, Erc2, Ero1a, Esf1, Espn, Etnk2, Evi5, Exoc1, Exph5, Extl1, Extl2, Faah, Fam120a, Fam131b, Fam163b, Fam168a, Fam168b, Fam171b, Fam184b, Fam20b, Fam217b, Fam222b, Fam76a,
Fam78b, Fbh1, Fbxl16, Fbxl18, Fbxo10, Fbxo11, Fbxo31, Fbxo33, Fbxo34, Fbxo41, Fbxo45, Fbxo9, Fbxw2, Fcho1, Fgf10, Fgf12, Fgf13, Fgf14, Fgf15, Fgfr1op2, Fhod3, Fibcd1, Flot2, Flrt2, Fmn2,
Fmr1, Fn3krp, Fnip1, Foxk1, Foxo3, Foxp1, Fpgt, Frem3, Frmd6, Frrs1l, Frs2, Frzb, Fscn2, Fst, Fstl4, Rufy3, Fyttd1, Fzd1, Fzd3, Fzd4, Gabra1, Gabra3, Gabra4, Gabrb3, Gabrg2,
Gal3st3, Garnl3, Gatad2b, Git1, Glrb, Gls2, Glt1d1, Gnai1, Gnb1, Gng4, Golga7b, Gp1bb, Gpatch4, Gpm6a, Gpr135, Gpr150, Gpr158, Gpr26, Gpr27, Grb10, Gria2, Gria3, Grid2ip, Grik5, Grin2a,
Grin2b, Grk2, Grm2, Gsg1l, Gsk3b, Gskip, Gucy1a1, H6pd, Hace1, Hcfc2, Hdac9, Hecw1, Hecw2, Heg1, Helz, Herc1, Hey1, Hinfp, Hipk4, Hivep2, Hivep3, Hkdc1, Hnrnpu, Hnrnpul2, Homer2,
Hr, Hs3st2, Htr1a, Iars2, Ids, Ift88, Igsf9b, Il18r1, Il1rapl1, Ing1, Ing2, Inhbb, Inka2, Inpp1, Inpp4a, Ipo9, Iqsec2, Ism1, Itfg1, Itpka, Jade1, Jade2, Jag2, Jph1, Jph3,
Jph4, Kalrn, Kansl1, Kbtbd11, Kcna2, Kcnab2, Kcnb1, Kcnb2, Kcnc3, Kcnc4, Kcnd2, Kcng2, Kcng3, Kcnh3, Kcnh4, Kcnh5, Kcnh7, Kcnip2, Kcnip4, Kcnj3, Kcnj9, Kcnk1, Kcnk12, Kcnk4, Kcnk9,
Kcnma1, Kcnq5, Kcns1, Kcnt2, Kcnv1, Kctd1, Kdm6a, Khdrbs1, KIAA0825, Kif1a, Kif27, Kif5a, Kif5c, Kifc2, Kirrel2, Kitl, Klc2, Klf13, Klf4, Klf7, Klhdc2, Klhdc8a, Klhl23, Klhl34, Krt222,
Ksr2, L3hypdh, L3mbtl1, Lama3, Lamp5, Lancl1, Larp4b, Lasp1, Lemd1, Lemd3, Lgi2, Lingo2, Lmbr1, Lmo7, Lmtk2, Lratd1, Lrfn1, Lrfn2, Lrp3, Lrrc20, Lrrc4, Lrrc4c, Lrrc7, Lrrc75a, Lrrc8b,
Lrrcc1, Lrrn3, Lrrtm2, Lrrtm4, Lrtm2, Lsamp, Ltk, Luzp1, Luzp2, Lzts1, Lzts3, Maco1, Bap1, Magi2, Mal2, Man2a1, Map1a, Map2, Map2k4, Map3k10, Map7, Map7d2, Map9, Mapk1, Mapk10,
Mapk14, Mapk4, Mapk9, Mapre2, Mapre3, Mark2, Mast3, Mat2b, Matr3, Mb21d2, Mbd4, Mblac2, Lpcat4, Mdga2, Med12l, Med13l, Med23, Med7, Mef2c, Megf9, Mettl27, Mfge8, Mfn2, Mgll, Mical3,
Micu3, Miga2, Mims1, Mkx, Mlip, Mmd, Mmp24, Mn1, Mnt, Mob4, Pfn2, Mpp2, Mpped2, Mrpl50, Mtcl1, Mthfd1l, Mturn, Mtus2, Mxd4, Mycbp2, Myh7, Myo16, Myo18b, Myo1b, Myo5a,
Myorg, Naa30, Nanos1, Nap1l2, Nars1, Nat8l, Nav1, Ncald, Ncapd2, Nckap1, Ncor1, Ndfip1, Ndrg3, Necab3, Nectin1, Nectin3, Nefl, Negr1, Nell1, Neu2, Neurl1a, Neurl1b, Neurod6, Neurog2, Nfib,
Nfic, Nfix, Nfyb, Ngef, Nhsl2, Nhsl3, Nim1k, Nipa1, Nktr, Nlgn2, Nlk, Nob1, Nol4l, Nop58, Nopchap1, Nova2, Nptn, Nptxr, Npy1r, Nr1d1, Nr1d2, Nr3c1, Nrarp, Nrg1, Nrg3,
Nrgn, Nrxn1, Nsd2, Nuak1, Nucleolin, Nudcd3, Nudt14, Nudt3, Nudt4, Nxpe3, Nyap2, Obi1, Ola1, Olfm2, Opa1, Opcml, Or2w1, OR51C1, Or51e2, Or52h1, Orai2, Orc2, Osbpl1a, Osbpl3, Osbpl5,
Oscp1, Otof, Otub1, Pacsin1, Paip1, Pak5, Pak6, Pakap, Palmd, Pamr1, Paqr9, Parva, Pcdh10, Pcdha8, Pcdhb14, Pcdhga12, Pclo, Pcmt1, Pcsk2, Pcsk4, Pde8b, Pdp1, Pelp1, Per2, Per3,
Pfdn2, Pgr, Phactr1, Phaf1, Phf10, Phf21b, Phf24, Phyhip, Pianp, Pigw, Pip4k2b, Pip5k1c, Pitpnm2, Pkig, Pknox2, Plaat1, Plagl1, Plbd2, Plcb1, Plcb4, Plch2, Pld3, Pld5, Plec, Plekha5,
Plekha6, Plekha7, Plekhg5, Plk3, Plk5, Plxnd1, Pnma2, Pnma3, Pnma5, Polg, Pomgnt1, Pou6f1, Pparg, Ppfia3, Ppm1a, Ppm1k, Ppm1l, Ppme1, Ppp1r16b, Ppp1r7, Ppp1r9a, Ppp1r9b, Ppp3ca, Ppp3cb, Ppp3r1,
Ppp4r4, Prag1, Prdm2, Prickle1, Prickle2, Prkcb, Prkcz, Prl, Prr12, Prr16, Prr36, Prrg3, Prrt2, Prss12, Prss33, Prune2, Psd, Psd3, Psen2, Psme3, Ptk2b, Ptn, Ptprr, Purb, Pygo2,
R3hdm1, R3hdm2, Rab11fip4, Rab14, Rab18, Rab27b, Rab6a, Rab6b, Rad23b, Rai2, Ralgps1, Rap1gds1, Rapgef1, Rapgef4, Rapgefl1, Rasal2, Rasgef1b, Rasgrf2, Rassf3, Rbfox1, Rbfox3, Rbm24, Rbm4, Rbsn, Rcor2,
Rere, Rgmb, Rgp1, Rgs4, Rgs7, Rhobtb2, Ric1, Rims1, Rlim, Rnd1, Rnf10, Rnf112, Rnf130, Rnf169, Rnf223, Rnf38, Rnf6, Robo3, Rorb, Rpe65, Rph3a, Rpp14, Rprd2, Rps6ka4, Rpsa,
Rsbn1, Rtn1, Rtn4, Rtn4r, Ryr1, Cabp1, Samd4b, Sbno1, Scamp1, Scn1a, Scn2a, Scn2b, Scn8a, Scrn1, Scube1, Sdr42e2, Sec14l1, Sema4f, Sema7a, Senp2, Septin11, Septin5, Septin7, Serbp1, Sergef,
Serinc1, Sestd1, Set, Sgip1, Sgtb, Shank1, Shank3, Sidt1, Slc12a5, Slc17a6, Slc24a3, Gda, Slc25a23, Slc25a37, Slc26a8, Slc30a3, Slc30a4, Slc35b4, Slc41a2, Slc4a3, Slc60a1, Slc7a3, Slc7a1, Slc7a5, Slc8a2, Slc9a5,
Slf1, Slitrk1, Slmap, Smad3, Smarca2, Smarcd1, Smim10l1, Snap25, Snapc1, Snrpc, Snrpd1, Snrpd3, Snrpn, Snx19, Sobp, Socs2, Socs5, Sod2, Sorbs2, Sort1, Sowahb, Spata2, Spice1, Spock1, Spred2,
Spryd3, Src, Srpk2, Srrm4, Srsf7, Ss18l1, Ssx2ip, Stau2, Stim2, Stk4, Strn4, Stx1a, Stx1b, Sugt1, Sun1, Sybu, Syncrip, Syne1, Synpo, Syp, Syt1, Syt16, Syt7, Sytl2, Syvn1,
Tada2a, Tanc2, Tas1r1, Tasor2, Tbc1d14, Tbc1d22b, Tbc1d30, Tcerg1, Tecpr2, Tef, Tent4a, Tfrc, Tgm3, Them6, Timm9, Tlcd4, Tlk1, Tmem121b, Tmem126a, Tmem132b, Tmem132d, Tmem14a, Tmem178b, Tmem181a, Tmem196,
Tmem232, Tmem240, Tmem245, Tmem255a, Tmem44, Tmem8b, Tmtc1, Tnfrsf8, Tnik, Tomm20, Tomm34, Tpd52l1, Tppp, Traf3, Trak1, Trappc6b, Trerf1, Trhde, Trim23, Trim37, Trim44, Trim46, Trim66, Tsc22d1, Tsnax,
Tspoap1, Tspyl4, Tspyl5, Ttbk2, Ttc19, Ttc3, Ttc39b, Ttl, Ttll7, Tub, Tyro3, Ube2d3, Ube2f, Ube2q2, Ube3b, Ubl3, Uck2, Uggt2, Umad1, Unc13a, Unc5d, Unc80, Usf3, Usp14, Usp15,
Usp22, Usp38, Usp46, Usp7, Uvrag, Uxs1, Vamp2, Vasn, Vegfa, Vezt, Vldlr, Vps33a, Vps50, Vsig2, Vsnl1, Vwa5b1, Wasf1, Wasl, Wdr13, Wdr17, Wdr26, Wdr77, Wipf2, Wipi2, Wnt4,
Wnt9a, Wsb2, Wscd2, Wwc1, Yars1, Yeats2, Zbtb18, Zbtb33, Zbtb46, Zbtb47, Zc3h13, Zc3h7b, Zdhhc23, Zdhhc8, Zer1, Zfhx4, Zfp106, Zfp146, Zfp148, Zfp296, Zfp46, Zfp462, Zfp609, Zfp622, Zfp638,
Zfp697, Zfp703, Zfp711, Zfpm1, Zfta, Zfyve28, Zhx3, Zmat4, Zmiz2, ZNF236, Znrf1, Zrsr2, Zscan26

Gene list: GSE211983 1 V 2 NICOTINE MOUSE
Study: GSE211983
